Organism: Homo sapiens
Source: Enrichr library RummaGEO DrugPerturbations 2025
Set type: genes differentially expressed after treatment with a drug or compound
Resource: https://rummageo.com/

Up-regulated or higher (999):
AAR2, ABCA2, ABCC6, ABCG8, ABHD17C, ACKR3, ACP4, ACTRT3, ADAM32, ADAMTS1, ADAMTS9, ADAMTSL4, ADAP1, ADAR, ADCY1, ADGRA3, ADGRE2, ADORA2A, ADORA2B, ADRA1D, ADRB2, ADSS1, AEBP1, AGAP1, AGAP6,
AGFG1, AIPL1, AK3, AK4, AKAP8, AKR1B15, ALPK3, ALS2, AMDHD2, AMN, ANKRD10, ANKRD9, ANO9, ANTXR2, ANXA10, ANXA8L1, AOC3, AP1G1, AP5Z1, APIP, APOBEC3F, APOE, APOL1, APOL6, AQP2,
AQP3, AQP6, ARB2A, AREL1, ARHGAP20, ARHGEF4, ARHGEF7, ARK2C, ARK2N, ARL4C, ARMC5, ASB4, ASCL4, ATMIN, ATP10A, ATP13A3, ATP2B4, ATP4A, ATP4B, ATP6V0A4, ATP8B4, ATXN7, ATXN7L2, AURKA, AXIN2,
B3GALT5, B3GALT6, B4GALT6, BCL11B, BCL2L11, BCL2L14, BDKRB1, BLNK, BMP2, BMP6, BPTF, BRD2, BRIX1, BRPF3, BTBD16, BTBD18, BTBD7, BTN3A1, BTN3A2, C10orf90, C11orf91, C1GALT1C1, C1R, C2orf92, C4orf54,
C6orf132, CACNA1D, CACNA2D3, CADPS2, CALHM1, CALU, CAPN7, CASC3, CBFB, CCDC117, CCDC142, CCDC146, CCDC78, CCDC85B, CCR1, CCR7, CD46, CD5, CD55, CDC50A, CDH6, CDHR2, CEACAM19, CEMIP2, CEP20,
CEP295NL, CERK, CFAP251, CFAP298-TCP10L, CFAP44, CFB, CFH, CHMP1B, CHMP7, CHPF2, CHRDL2, CHRM3, CHRNA2, CHRNB2, CHST3, CHST6, CILP, CIMAP1B, CLCF1, CLDN12, CLDN14, CLEC18B, CLEC3B, CLEC4E, CLSTN3,
CLYBL, CNIH1, CNIH2, CNNM2, CNTF, CNTN1, CNTNAP2, COA4, COA7, COCH, COG2, COG8, COL16A1, COL8A2, COLEC11, COLEC12, COPS8, COQ10A, CP, CPA5, CPEB1, CPNE2, CPNE3, CR1, CREBZF,
CRIPT, CRISPLD1, CRTC1, CSAG2, CSAG3, CTDSPL, CTNS, CTRB1, CTRB2, CTSO, CUL3, CUL5, CXCL5, CXorf38, CYBRD1, CYP1B1, CYP27A1, CYP27B1, CYP2A6, CYP2C19, CYP2F1, CYP2J2, DAW1, DAZAP2, DCHS1,
DCLK1, DCUN1D2, DDIT4L, DDX3X, DDX60, DDX60L, DEGS1, DERL1, DHDDS, DICER1, DIDO1, DIO2, DIP2C, DIPK2A, DKK1, DLEU7, DNAH1, DNAJA1, DNAJA4, DNAJB5, DNAJC24, DOK7, DOLK, DPP8, DPY19L1,
DPYS, DTWD1, DTX3L, DUSP16, DUSP4, DYRK1A, DZIP1L, E2F6, EDIL3, EED, EEF1D, EEIG2, EFCAB14, EFHD1, EGF, EGR1, EGR3, EGR4, EHD1, EID3, EIF2AK2, EIF4E2, EIF4EBP2, EME1, EME2,
ENC1, ENTHD1, EPC1, EPC2, EPHA4, EPPK1, ERCC6L2, ERLEC1, ERMP1, ERO1A, ETV3, EXOC8, EXT1, EXTL3, F2RL1, F8, FABP2, FAM107B, FAM117A, FAM120B, FAM124A, FAM13B, FAM168B, FAM194C, FAM20B,
FAM217B, FAM222A, FAM53C, FAM8A1, FAM90A20, FANCL, FASTKD5, FAT2, FBXO10, FBXO21, FBXO33, FBXO39, FBXW10B, FCGR2A, FERMT3, FGA, FGFR1, FLCN, FLVCR2, FNDC11, FNDC3A, FNIP1, FOS, FOSB, FOXD4L6,
FOXQ1, FRMD8, FRRS1, FSIP2, FSTL1, FSTL4, FUT4, FZD7, FZD8, GABRA5, GABRB3, GABRE, GABRQ, GAL3ST4, GALC, GAN, GBP1, GBP4, GCA, GCH1, GFOD1, GGN, GGT5, GJB7, GLCCI1,
GLRX, GLRX5, GLS2, GLUL, GNB1L, GNB4, GNG3, GNG4, GNPDA1, GNRH1, GPAM, GPAT4, GPATCH11, GPCPD1, GPLD1, GPR135, GPR137B, GPR150, GPR152, GPR156, GPR157, GPR19, GPR35, GPR75, GPRIN3,
GRAMD1B, GRID2, GRK6, GRWD1, GSK3B, GTPBP8, HAMP, HAPSTR1, HAS2, HAS3, HELZ2, HERC5, HERC6, HERPUD1, HEXIM1, HHEX, HLA-B, HLA-E, HMGB3, HMOX1, HNRNPH1, HOOK3, HRH3, HSD17B11, HSPA1A,
HSPA1B, HSPA2, HSPA8, HTRA1, HYAL2, IBA57, IFI16, IFI35, IFI44, IFI44L, IFI6, IFIH1, IFIT1, IFIT3, IFIT5, IFITM10, IFNL3, IFNL4, IGFBP3, IGFBP5, IGSF8, IHH, IL12RB2, IL17C, IL17RE,
IL1RAP, IL20RA, IL22RA1, IL23A, IL3RA, IL40, IL6R, ING3, INPP4B, INSIG1, INTS1, IQCF1, IQCJ-SCHIP1, IREB2, IRF7, IRF9, IRGC, IRS2, IRX5, ISG15, ISL2, ITGA11, ITGAL, ITGAX, ITGB8,
ITIH4, ITIH5, IYD, JCAD, JPH3, JRK, KCNE4, KCNF1, KCNH2, KCNJ2, KCNJ6, KCNK7, KIAA1614, KIAA1755, KIAA2012, KLHL15, KLHL21, KLHL9, KLK6, KMT5B, KREMEN1, KRR1, KRT79, KRTAP3-1, KTI12,
L3HYPDH, LAMB4, LAMP3, LAMTOR3, LANCL1, LAP3, LATS2, LBHD1, LCMT2, LFNG, LGALS3BP, LGALS9C, LIFR, LPCAT1, LPGAT1, LRP11, LRRC32, LRRC4B, LRRC56, LRRN2, LSAMP, LY75-CD302, MAFA, MAFB, MANF,
MAP1LC3B2, MAP3K8, MAPK15, MAPK4, MAPKAP1, MAPKBP1, MARCKSL1, MAT2A, MCTP1, MED12, MED28, MEGF8, MEGF9, MEOX1, MEPCE, MFNG, MFSD11, MFSD12, MGAT4A, MGAT5, MGAT5B, MINAR1, MINPP1, MIS18A, MLPH,
MMACHC, MMGT1, MMP21, MOB1A, MOGAT1, MON1B, MPP4, MRLN, MRNIP, MROH1, MROH2A, MROH6, MTARC1, MTERF1, MTX3, MUC16, MX1, MX2, MYBPHL, MYD88, MYH15, MYH3, MYH7B, MYLIP, MYLK2,
MYO1G, NAALAD2, NAB1, NAB2, NABP1, NAGK, NANOS1, NANOS2, NCOA3, NCOA5, NECAB2, NECTIN4, NEXN, NFE2L3, NFIX, NHLRC1, NKAPL, NKD1, NKX3-1, NLGN2, NLGN3, NLRC5, NLRP5, NNAT, NNMT,
NOTCH3, NOVA2, NPIPB15, NPL, NPPC, NR0B1, NR4A1, NR4A2, NR4A3, NREP, NRIP2, NT5E, NTN5, NTRK3, NTS, NUMBL, NUS1, NXF1, OAS1, OAS2, OAS3, OASL, OGFR, ONECUT1, OPRD1,
OR2C3, OR51M1, OR5B2, ORC4, OSGIN1, OTUB2, OTUD3, P2RX2, P2RY6, PARD6G, PARP10, PARP12, PARP14, PARP9, PARVA, PATL1, PATL2, PAXBP1, PCDH12, PCGF6, PCNA, PDE10A, PDE2A, PDGFRL, PDIA5,
PDK3, PDK4, PDXK, PDZD8, PFKFB4, PGAP3, PGGHG, PGM3, PGP, PHACTR1, PHF11, PHF24, PHTF1, PIAS2, PIEZO2, PIK3AP1, PIK3R3, PILRA, PIP4K2B, PIP4P1, PKD1L1, PLA2G4A, PLAC9, PLAUR, PLB1,
PLD6, PLEKHA4, PLEKHH1, PLGLB1, PLPP3, PLPP5, PLSCR1, PLSCR2, PLXNA3, PM20D1, PMEPA1, PMFBP1, PML, PMM2, PMP22, PNLDC1, PNPT1, POLR1G, POM121C, PON2, PORCN, PPAN-P2RY11, PPARA, PPFIA4, PPIF,
PPM1F, PPP1R10, PPP1R2, PPP1R3B, PPP1R9B, PRAG1, PRAME, PRDM10, PRDM15, PRH1, PROX2, PRR33, PRSS22, PSEN1, PSG2, PSG3, PSG8, PSMA3, PSORS1C1, PSPC1, PTGER2, PTGS2, PTPRB, PTTG1, PURB,
PXYLP1, PYGM, PYROXD2, RAB12, RAB20, RAB22A, RAB27B, RAB31, RAB3D, RAB4A, RABGEF1, RASA3, RASGRP3, RASSF10, RAVER2, RBBP6, RBM12, RBM28, RBM45, RBM48, RBM4B, RCBTB2, RCOR1, RDH10, REC8,
RET, RFTN2, RHBDL2, RHCG, RHOBTB1, RHOD, RHOV, RIGI, RIMS3, RIPK1, RIPOR3, RLN2, RMDN2, RNASE4, RNASEH1, RND2, RNF185, RNF225, RNF39, RNF5, RRBP1, RUFY4, RUNX3, RYR3, S1PR3,
SACK1D, SACK1G, SAMD9, SAR1A, SAR1B, SARM1, SBDS, SBF1, SBNO1, SCART1, SCHIP1, SCN1B, SCO2, SCTR, SEBOX, SEC14L2, SEC14L3, SEMA3A, SEMA3F, SEMA5A, SEMA7A, SERPINB3, SERPINB4, SERPINB7, SERPINE2,
SERPINE3, SERTAD1, SESTD1, SFTPA1, SFXN1, SGK1, SGPP2, SH2B1, SH2D4B, SHFL, SHISA5, SHISAL1, SHLD2, SIKE1, SKI, SLC15A3, SLC16A3, SLC17A5, SLC1A2, SLC23A1, SLC25A44, SLC2A3, SLC2A9, SLC30A1, SLC35G6,
SLC36A1, SLC38A7, SLC39A9, SLC44A1, SLC46A1, SLC51A, SLC67A2, SLC6A18, SLC6A6, SLC7A2, SLC8A2, SLC8A3, SLCO1B1, SLCO1C1, SLITRK3, SMARCD1, SMCR8, SMG8, SMIM21, SMIM5, SMOC1, SMTNL1, SNAP25, SNN, SNX13,
SNX30, SNX32, SNX5, SOCS1, SOCS5, SOD2, SORBS1, SOWAHC, SOX4, SOX9, SP100, SPART, SPATA31G1, SPCS3, SPDEF, SPG7, SPHK1, SPOCK2, SPRING1, SPRTN, SPRYD4, SPTBN5, SPTSSA, SRC, SRCAP,
SRFBP1, SRL, SRR, SRSF5, SRSF6, SRXN1, SSR1, ST8SIA6, STAM, STAT1, STAT2, STC1, STK4, STOX2, STX12, STX3, SULT1A3, SUSD2, SUSD3, SYNE3, SYNJ2BP, SYNM, TAB3, TAF1C, TAF7L,
TARBP1, TAS1R3, TAS2R4, TAS2R43, TAS2R45, TBC1D7, TBX3, TBXAS1, TDRD7, TENT5A, TENT5C, TERF2, TFAP2C, TFDP2, TFG, TGM2, THAP11, THAP5, THBS1, THEMIS2, THSD4, TIGD5, TLE4, TLR5, TM2D3,
TM9SF1, TMEM164, TMEM178A, TMEM185B, TMEM229B, TMEM41A, TMEM47, TMPRSS6, TMSB4X, TNFRSF11A, TNFRSF1B, TNFSF10, TNRC6B, TNS4, TOB1, TOPORS, TOR1AIP1, TOX4, TPBG, TPRG1L, TRAF6, TRANK1, TRIB1, TRIM14, TRIM21,
TRIM22, TRIM24, TRIM25, TRIM38, TRIM40, TRIM5, TRIM56, TRIM6-TRIM34, TRIML1, TRIML2, TRMT10C, TRMT6, TRPC6, TRPC7, TRPV1, TSC1, TSLIG3A, TSPAN14, TTC28, TTC3, TTC39C, TTC6, TTPA, TUBA8, TUBB,
TXK, TXNDC11, TYRP1, UAP1L1, UBA7, UBAP1L, UBASH3B, UBE2D1, UBE2D4, UBE2J1, UBE2L6, UBE2Q1, UBN1, UCN2, UGT1A1, UGT1A7, ULBP3, UNC5D, UNKL, UQCC5, USP18, USP46, UTP11, UTP25, VANGL1,
VASH2, VASN, VCAM1, VGLL4, VN1R2, VPS18, VPS37B, WDR33, WDR37, WDR77, WNT5A, WWOX, WWTR1, XDH, XYLT2, YARS2, YTHDF3, ZBTB1, ZBTB37, ZBTB38, ZBTB42, ZC3H12B, ZC3H12C, ZC3HAV1, ZCCHC2,
ZCCHC24, ZDHHC19, ZFP36L2, ZFX, ZFY, ZFYVE26, ZFYVE27, ZKSCAN2, ZMAT3, ZNF165, ZNF180, ZNF275, ZNF280A, ZNF292, ZNF331, ZNF335, ZNF35, ZNF486, ZNF503, ZNF689, ZNFX1, ZNRF3, ZP4, ZZZ3

Down-regulated or lower (1661):
AAK1, AARS1, AARSD1, AATF, ABCB8, ABCC4, ABCF2, ABHD10, ABHD8, ABL1, ABLIM3, ACAA2, ACAD10, ACAD11, ACAP2, ACD, ACLY, ACP6, ACTG1, ACTN1, ACTN4, ACVR1B, ADAM17, ADAM9, ADAT2,
ADCY9, ADGRA2, ADGRE5, ADGRG6, ADISSP, ADRM1, AFAP1, AFAP1L2, AFG2A, AHCTF1, AHCY, AHNAK, AIFM1, AIMP2, AJUBA, AKAP11, AKIP1, AKIRIN2, AKNA, AKTIP, ALDH1L2, ALDH4A1, ALPK1, AMER1, AMMECR1L,
AMPD2, AMZ2, ANGEL1, ANKRA2, ANKRD18B, ANKRD2, ANKRD33B, ANKRD40, ANKRD44, ANKRD54, ANKS1A, ANKS1B, ANO10, ANO6, ANXA2, ANXA3, AOPEP, AP1M2, AP2A1, AP2B1, AP2M1, AP3M2, APBB1, APBB2, APEH,
APLP1, APOOL, AREG, ARF6, ARFGAP2, ARFGEF1, ARFRP1, ARHGAP10, ARHGAP23, ARHGAP29, ARHGAP35, ARHGAP39, ARHGAP9, ARHGEF1, ARHGEF2, ARHGEF28, ARHGEF9, ARID1A, ARID4A, ARL14, ARL4D, ARMC1, ARMCX5, ARPC4-TTLL3, ARPIN-AP3S2,
ARRB2, ARRDC3, ARSJ, ARX, ASCC2, ASL, ASNS, ASPHD2, ATAD2, ATF3, ATG101, ATG2B, ATOSB, ATP2C1, ATP8B1, ATXN2, AXIN1, AXL, B3GALT9, BAAT, BABAM2, BAD, BAG5, BAIAP2L2, BAZ1B,
BBC3, BBS10, BBS12, BBS4, BBS7, BCAS4, BCAT1, BCKDK, BCL10, BCL2L2, BCL7A, BCOR, BDH1, BFAR, BICRA, BIRC5, BIVM, BLMH, BLTP2, BLTP3A, BOK, BOP1, BORCS6, BPNT1, BRAF,
BRCA1, BRD3, BRWD1, BSDC1, BTBD3, BTG2, BTN2A2, BTRC, C11orf68, C12orf75, C15orf40, C18orf54, C19orf44, C19orf73, C1orf35, C1orf74, C2CD3, C5, C5orf24, C5orf34, C6orf89, C8orf33, C9orf78, CAAP1, CABLES1,
CACNA1G, CACNB1, CAMKMT, CAMTA2, CAPN2, CAPNS1, CAPZB, CARM1, CARS1, CASKIN2, CASP8AP2, CASTOR1, CAV1, CAV2, CBR4, CBY1, CCDC137, CCDC191, CCDC47, CCDC57, CCDC61, CCDC66, CCDC9, CCDC90B, CCN5,
CCNB1IP1, CCND2, CCNH, CCNJL, CCNT1, CCP110, CD151, CD2AP, CDC14A, CDC23, CDC34, CDC42BPA, CDC42EP1, CDC42EP4, CDCA5, CDK11A, CDK17, CDK6, CDK8, CDKL1, CDKN2AIP, CDPF1, CDR2L, CEBPG, CEBPZ,
CEP120, CEP126, CEP170, CEP290, CEP44, CEP57, CEP89, CERT1, CES2, CFAP157, CFAP20, CFAP263, CFAP73, CFH, CHAC2, CHD1, CHD3, CHD7, CHD9, CHMP4B, CHST7, CITED4, CKAP5, CLASP2, CLASRP,
CLBA1, CLCN3, CLDN20, CLIP1, CLIP4, CLTB, CMSS1, CMTM3, CNIH4, CNKSR3, CNOT1, CNOT10, CNST, CNTRL, COA8, COASY, COL1A1, COL27A1, COL5A2, COMMD5, COPS5, COQ8B, COTL1, COX7A2L, CPLANE1,
CPNE4, CPNE8, CPSF3, CRAMP1, CRCP, CREB1, CREB5, CRIP2, CRMP1, CSNK1G2, CSNK1G3, CSTF1, CSTF3, CT45A10, CT45A5, CTC1, CTDSP2, CTIF, CTNNA1, CTNNAL1, CTNND1, CTPS1, CTTNBP2NL, CYB5D1, CYB5D2,
CYFIP1, CYFIP2, CYP2R1, CYP3A5, CYREN, CYTH3, DAGLB, DAND5, DAPK1, DAPK3, DBN1, DCAF4, DCAF5, DCAKD, DCP2, DCTN1, DCTN2, DCUN1D3, DCUN1D4, DDIAS, DDIT3, DDIT4, DDX27, DDX46, DDX59,
DEF8, DENND1A, DENND3, DENND5B, DESI2, DGKA, DGKH, DHRS3, DHX32, DHX34, DHX40, DHX8, DIAPH3, DIS3L, DLC1, DLGAP3, DMTF1, DMXL2, DNAAF4, DNAAF9, DNAI3, DNAJA3, DNAJC16, DNAJC21, DNAJC27,
DNAJC6, DNAJC7, DNAL4, DNASE1, DNLZ, DNTTIP1, DOCK5, DPF2, DPH2, DPH5, DPP9, DPYD, DPYSL2, DST, DSTN, DSTYK, DTD1, DTYMK, DUS4L, DUSP12, DVL1, DVL2, DYNC2H1, DYNC2I1, DYNC2I2,
DYRK2, DYRK4, DYSF, DZIP1, DZIP3, E2F4, E2F7, EBNA1BP2, ECE1, ECHDC1, ECPAS, ECT2, EDA2R, EDEM2, EEA1, EEF1A1, EEF1A2, EEF1B2, EEF1G, EEF2, EEF2KMT, EFHD2, EFTUD2, EGFR, EHD2,
EIF2B3, EIF2S2, EIF2S3, EIF3C, EIF3I, EIF4A1, EIF4EBP1, EIF4G3, EIF5, EIF6, ELAC1, ELF4, ELL, ELOF1, ELOVL1, ELP5, EMG1, EML1, EML5, EMSY, ENKD1, ENOPH1, ENTR1, EPB41L2, EPB41L4B,
EPHA2, EPN1, EPOP, EPOR, EPRS1, ERBIN, ERCC2, EREG, ERGIC1, ERI2, ERLIN1, ERN1, ESYT1, ESYT2, ETF1, ETFB, ETS1, ETV5, EVC2, EVL, EXOC6B, EXOSC8, EXPH5, EZH1, F5,
FAF1, FAM110B, FAM120A, FAM131C, FAM135A, FAM161A, FAM169A, FAM24B, FAM86B1, FAR1, FBF1, FBXL4, FBXO11, FBXO17, FBXO22, FBXO34, FBXO42, FBXO46, FBXO8, FBXW5, FCF1, FCHO2, FER, FGD4, FGD6,
FGF13, FHL2, FIBP, FIGN, FIP1L1, FKBP10, FKBP8, FLAD1, FLG, FLII, FLNA, FLNB, FLOT1, FLYWCH2, FMN2, FNBP1L, FOCAD, FOXA2, FOXA3, FOXJ2, FOXO3, FOXO3B, FRA10AC1, FRAS1, FSBP,
FSD1, FURIN, FUT1, FXR2, FXYD2, FYCO1, FYN, FZD2, GAB2, GADD45A, GADD45B, GALNT1, GALNT10, GALNT18, GARRE1, GARS1, GART, GATA3, GATAD1, GATAD2B, GCC2, GDF15, GFPT1, GGNBP2, GID4,
GIPC1, GIT1, GJD3, GKN1, GLI1, GLIPR2, GLIS2, GMEB2, GMIP, GMPS, GNB2, GNE, GNL3L, GOLPH3L, GOLT1A, GPANK1, GPATCH8, GPBP1L1, GPD1L, GPHN, GPRC5A, GPRC5B, GPS1, GPX1, GRAPL,
GRB7, GRHPR, GRIN2B, GSDME, GSTCD, GSTP1, GTF2A1, GTF2E1, GTF2F1, GTF2H2C_2, GTF2IRD1, GTF3C1, GTF3C5, GTPBP10, GTPBP2, H1-2, H1-3, H1-4, H1-6, H2AC11, H2AC14, H2AC19, H2AC20, H2AC21, H2AC4,
H2AC6, H2BC4, H2BC5, H3C13, H3C7, H4C15, HABP4, HARBI1, HCN4, HDAC11, HDDC3, HDGFL3, HDIP1, HEATR6, HELB, HERC1, HERC2, HES7, HEY1, HIPK1, HKDC1, HMGCL, HNRNPC, HOGA1, HOMEZ,
HOOK2, HOXA1, HOXA3, HOXB3, HOXB9, HRAS, HRNR, HSDL2, HUWE1, IARS1, ICE2, ID3, IFRD1, IFT20, IFT22, IFT43, IGF2BP1, IGF2BP2, IGF2BP3, IKBKB, IKZF5, IL10RB, IL1A, ILK, IMPDH2,
INHBE, INKA2, INPP5B, INPP5K, INPPL1, INSYN2B, INTS11, INTS13, INTS14, INTS3, INVS, IPO4, IQCB1, IQGAP1, IQGAP3, IRAK1, IRF2, IRF2BP1, IRF2BPL, ISCU, ISG20L2, ITGAE, ITGAM, ITPK1, ITPKC,
ITPRID2, ITSN2, JADE3, JAZF1, JMJD1C, JMY, JOSD2, JPT1, KANK3, KATNB1, KCMF1, KCNG1, KCNH1, KCTD11, KDM6B, KDM7A, KIAA0586, KIAA0753, KICS2, KIF18A, KIF1C, KIF20B, KIF21A, KIF24, KIF2A,
KIRREL1, KLC3, KLF16, KLF3, KLF9, KLHDC10, KLHDC3, KLHL20, KLHL25, KMT2A, KMT2E, KMT5A, KMT5C, KPNB1, KRABD5, KRCC1, KRT7, KRT80, KTN1, KXD1, L2HGDH, LACTB, LACTB2, LAMA5, LARP4,
LARP6, LASP1, LCA5, LCA5L, LDAH, LDB2, LDHB, LENG9, LGALS1, LHFPL6, LHX8, LIMK2, LIN37, LIN54, LIN9, LIPE, LMAN2L, LMBR1L, LMO4, LNX2, LOC100288966, LOC102724560, LONP1, LONP2, LONRF1,
LPP, LRCH1, LRCH3, LRRC37A2, LRRC49, LRRC8D, LRRFIP1, LRRK2, LRSAM1, LSM10, LSM14A, LSM14B, LSM4, LTBP3, LURAP1L, LYRM1, LYSMD4, LYST, MACF1, MAD2L2, MANBAL, MAP1B, MAP3K12, MAP3K15, MAP3K9,
MAP4, MAP7D1, MAPK10, MAPK6, MAPK8IP1, MAPK9, MAPKAPK3, MAPKAPK5, MARCHF9, MARK3, MARS1, MATCAP2, MATN2, MAZ, MB, MBNL2, MCAM, MCC, MCCC1, MCIDAS, MDC1, MEAK7, MED16, MED18, MED19,
MED20, MEF2A, METTL18, METTL27, MEX3C, MEX3D, MGME1, MGRN1, MICALL1, MID1IP1, MID2, MIER1, MIER3, MIIP, MINDY2, MIOS, MIS18BP1, MKNK2, MKS1, MLH3, MLLT3, MLXIP, MLYCD, MMAB, MMP24,
MMP24OS, MMS19, MOAP1, MOCOS, MOK, MORC2, MORN4, MOSPD2, MPC2, MPST, MRGBP, MRPL30, MRPL33, MRPL45, MRPS10, MRPS31, MRTFA, MSH6, MSL1, MTA1, MTA2, MTCH1, MTCL2, MTFP1, MTHFD1,
MTIF2, MTMR10, MTMR11, MTMR6, MTO1, MTOR, MTURN, MUC3B, MUS81, MYBL1, MYEF2, MYEOV, MYG1, MYH10, MYH9, MYL5, MYLK, MYNN, MYO1E, MYO5B, MYO5C, MYOF, MYOM3, N4BP2, NAA10,
NADSYN1, NAIF1, NAP1L4, NAT10, NAT9, NAV2, NBEAL1, NBPF1, NBPF10, NBPF14, NBPF15, NBPF8, NCBP1, NCBP3, NCK1, NCK2, NCKAP5, NCOA2, NCOA6, NDOR1, NDRG3, NDUFAF6, NDUFB8, NEBL, NECAP2,
NEDD1, NEIL2, NEK3, NEK6, NELFB, NEU3, NEURL4, NFE2L1, NFIB, NFKBIE, NFKBIL1, NFU1, NFYB, NHLRC2, NHSL3, NIBAN1, NIBAN2, NINJ1, NIPBL, NIT1, NKX2-8, NLN, NLRX1, NME1, NME6,
NOB1, NOLC1, NOTCH2NLC, NPAS2, NPBWR1, NPEPPS, NPY4R2, NR2E3, NR6A1, NRG1, NSD3, NT5C, NT5C3B, NUAK2, NUB1, NUBP2, NUDT16, NUDT18, NUDT2, NUFIP1, NUP160, NUP88, NUPR1, NXN, NXT1,
OARD1, OCLN, ODF2, OGA, OLFML2A, OR1K1, OR5C1, ORAI3, ORC5, OSBPL6, OST4, OTUD6B, OTUD7B, OXLD1, OXNAD1, OXTR, PABPC1, PABPC1L, PACSIN2, PAFAH1B1, PAFAH2, PAK1IP1, PARD6B, PARN, PARPBP,
PATJ, PAWR, PAX9, PAXX, PBX2, PCBD1, PCBP4, PCDH1, PCDHA11, PCDHAC1, PCED1B, PCK2, PCMTD1, PCNX1, PCNX2, PDCD11, PDCD4, PDIK1L, PDLIM2, PDLIM7, PDS5A, PDZD2, PEA15, PEAK1, PELO,
PELP1, PEX13, PEX5, PFAS, PFKP, PFN1, PGLS, PGRMC2, PHC2, PHF12, PHF21A, PHF23, PHGDH, PHIP, PHKA1, PHLDB2, PHPT1, PIBF1, PIGA, PIGC, PIGV, PIH1D1, PIK3CA, PINK1, PISD,
PITPNM1, PJA1, PKN1, PKP2, PKP4, PLA2G6, PLAG1, PLAU, PLCB3, PLCB4, PLCE1, PLCL2, PLCXD2, PLEC, PLEK2, PLEKHA2, PLEKHA5, PLEKHF2, PLEKHG3, PLEKHH2, PLEKHH3, PLPP6, PLRG1, PLXNB2, PM20D2,
PMM1, PMS1, PNMA2, POC1A, POC5, POLA1, POLDIP2, POLG2, POLK, POLL, POLR1B, POLR1E, POLR3E, PPCDC, PPFIA3, PPIG, PPIL4, PPM1A, PPM1B, PPM1D, PPME1, PPOX, PPP1R12A, PPP1R12B, PPP1R12C,
PPP1R18, PPP1R35, PPP1R37, PPP1R9B, PPP3CC, PRDM1, PRDM5, PRELID3A, PREPL, PRICKLE3, PRKAA1, PRKAA2, PRKACB, PRKD1, PRKDC, PRMT1, PRNP, PROC, PROSER2, PROSER3, PRPF38A, PRPF40B, PRPF6, PRPF8, PRPSAP2,
PSMD2, PSMD3, PSPH, PTAR1, PTCD2, PTCH1, PTK2, PTK6, PTPN13, PTPN14, PTPRJ, PTRH1, PUM3, PVR, PWP1, PXDN, PYCR1, PYCR2, PYGO2, QKI, QNG1, R3HCC1L, RAB11FIP1, RAB11FIP2, RAB33B,
RAB34, RAB39B, RAB3IP, RAB5IF, RAB9A, RABEPK, RABL2B, RACK1, RAD18, RAD21, RAD50, RAD51C, RAD52, RADX, RALGAPB, RANGAP1, RAPH1, RASAL2, RB1CC1, RBFOX2, RBKS, RBM10, RBM4, RBMS2, RBSN,
RCC2, RCL1, RDH14, RECQL5, REL, RELL2, REST, REXO4, RFWD3, RFX1, RFX2, RFX3, RGS17, RHBDF1, RHBDF2, RHOD, RHOT1, RHOU, RIOK2, RIOK3, RIOX2, RIPK2, RMI1, RNASEH1, RNASEH2A,
RNF135, RNF138, RNF167, RNF182, RNF19A, RNF41, RNF44, RNF8, RNPEPL1, ROCK1, RORA, RPAIN, RPE, RPGR, RPL3, RPL7, RPL8, RPLP0, RPP25L, RPS14, RPS15A, RPS16, RPS19BP1, RPS2, RPS21,
RPS27A, RPS5, RPS6, RPS6KA2, RPS6KA3, RPS6KA4, RPS6KA5, RPS6KB1, RPS8, RPS9, RRAS2, RRM1, RSF1, RSPRY1, RSRC2, RSU1, RTCB, RUMY2, RUMY4, RUSC2, RUVBL2, RWDD2B, S100A10, S100PBP, SAGE1,
SALL4, SARS1, SART3, SASH1, SAXO6, SBNO2, SCAPER, SCLY, SCN9A, SCRN1, SDCCAG8, SDK1, SEC22C, SELENOI, SEMA3E, SEMA4C, SENP3, SEPSECS, SEPTIN2, SEPTIN9, SERTAD3, SESN1, SESN2, SETD1B, SETD3,
SETD5, SFT2D2, SGCE, SGTB, SH3D19, SHOC1, SHOC2, SHPRH, SHTN1, SIN3A, SINHCAF, SIPA1L3, SKA1, SLAIN1, SLC1A4, SLC1A5, SLC25A16, SLC25A22, SLC25A27, SLC25A36, SLC25A39, SLC27A4, SLC2A1, SLC2A4RG, SLC35F3,
SLC35F6, SLC38A1, SLC39A1, SLC3A2, SLC41A3, SLC43A1, SLC43A2, SLC4A2, SLC4A7, SLC6A4, SLC6A9, SLC7A1, SLC7A5, SLC8A1, SLC9A1, SLC9D1, SLF2, SLFN5, SLIT3, SLX4IP, SMAD1, SMAD3, SMARCA2, SMARCA4, SMC6,
SMG6, SMIM11, SMIM13, SMPD2, SNAPC5, SNORC, SNRNP200, SNRNP40, SNRPA, SNRPN, SNTB1, SNU13, SNX15, SNX24, SNX9, SOBP, SOCS3, SOCS4, SOCS6, SOS2, SP4, SP7, SPACA7, SPATA20, SPATS2,
SPECC1L, SPIRE1, SPOP, SPSB2, SPTAN1, SRBD1, SRGAP2B, SRGAP2C, SRPK2, SRSF11, SSNA1, SSRP1, ST20-MTHFS, STAC, STAT3, STIM1, STK32C, STK36, STK38, STK40, STPG1, STRA6, STRBP, STX1A, STX6,
STXBP5, STXBP6, STYXL1, SUPT20H, SUPV3L1, SURF2, SVIL, SVIP, SWI5, SYBU, SYCP2L, SYNE1, SYNGAP1, SYNJ1, SYT1, TAB1, TAF1, TAF1A, TAF6, TAGLN2, TANK, TARS1, TASOR2, TATDN3, TAX1BP3,
TBC1D12, TBC1D22B, TBC1D3L, TBKBP1, TBX2, TCEA1, TCF12, TCF20, TCHP, TCIM, TCOF1, TCTN1, TEAD3, TEDC1, TERF1, TES, TESK1, TEX261, TFCP2L1, TFE3, TFEB, TGIF1, THAP10, THAP3, THOC5,
THOP1, TIGD2, TIMM13, TIMM9, TIPRL, TJAP1, TJP1, TKT, TLCD1, TLCD2, TLCD5, TLN1, TLN2, TMCC2, TMEM11, TMEM120A, TMEM129, TMEM14B, TMEM14C, TMEM184A, TMEM222, TMEM231, TMEM242, TMEM250, TMEM260,
TMEM268, TMEM42, TMEM51, TMEM79, TMEM9, TMPRSS11A, TNFAIP8, TNFRSF10B, TNK2, TNPO1, TNPO2, TNRC6C, TNS3, TOM1L1, TOM1L2, TOP2A, TOP2B, TOP3A, TOX, TP53, TP53BP2, TP53I13, TP53I3, TPD52L2, TPM1,
TPP2, TPPP3, TPX2, TRAF1, TRAF4, TRAIP, TRAM1, TRAM2, TRAP1, TRAPPC5, TRIB3, TRIM11, TRIM36, TRIM37, TRIM47, TRIM59, TRIM66, TRIM67, TRIM8, TRIM9, TRIO, TRIP10, TRIP11, TRMT1L, TRMT2B,
TSC22D3, TSEN15, TSLIG3C, TSPAN15, TSTD2, TTLL4, TTLL7, TUBB2B, TUBE1, TUBGCP2, TUFM, TUFT1, TULP3, TUT1, TWF2, UACA, UBA6, UBALD2, UBE2D2, UBE2H, UBE2M, UBIAD1, UBL4A, UBP1, UBQLN4,
UBR1, UBR5, UCHL3, UGGT1, ULBP1, ULK1, UNC45A, UPF3B, UPK3B, UPP1, USP17L4, USP19, USP20, USP25, USP3, USP32, USP37, USP39, USP43, USP47, USP49, USP54, UTRN, VARS1, VAV1,
VAX1, VCAN, VCPIP1, VEZF1, VEZT, VPS13A, VPS13C, VPS25, VPS72, VSIR, VWDE, WAC, WAPL, WASF1, WBP11, WDFY2, WDFY3, WDR1, WDR18, WDR31, WDR41, WDR48, WDR89, WIPF2, WNK1,
WNT10B, WWC2, WWC3, XAGE2, XPC, XPO1, XPO5, XPO6, XPO7, XRCC1, YAF2, YEATS2, YEATS4, ZBED8, ZBTB10, ZBTB17, ZBTB21, ZBTB25, ZBTB32, ZBTB44, ZBTB7B, ZC2HC1A, ZC3H7B, ZCCHC7, ZCCHC8,
ZDHHC16, ZFAND3, ZFHX2, ZFP36L1, ZFP41, ZFP62, ZFP90, ZFR, ZFTA, ZFTRAF1, ZKSCAN2, ZKSCAN8, ZMIZ2, ZMYM2, ZMYM4, ZMYM5, ZNF112, ZNF12, ZNF121, ZNF133, ZNF134, ZNF14, ZNF146, ZNF181, ZNF185,
ZNF19, ZNF211, ZNF213, ZNF217, ZNF229, ZNF234, ZNF260, ZNF267, ZNF274, ZNF282, ZNF285, ZNF302, ZNF304, ZNF319, ZNF322, ZNF324B, ZNF33B, ZNF343, ZNF37A, ZNF395, ZNF397, ZNF416, ZNF419, ZNF43, ZNF436,
ZNF438, ZNF44, ZNF446, ZNF449, ZNF460, ZNF462, ZNF470, ZNF48, ZNF513, ZNF514, ZNF518B, ZNF543, ZNF544, ZNF547, ZNF548, ZNF549, ZNF550, ZNF561, ZNF564, ZNF57, ZNF579, ZNF581, ZNF583, ZNF584, ZNF594,
ZNF598, ZNF606, ZNF609, ZNF615, ZNF621, ZNF627, ZNF658, ZNF670, ZNF672, ZNF687, ZNF696, ZNF699, ZNF711, ZNF717, ZNF740, ZNF75D, ZNF76, ZNF766, ZNF768, ZNF77, ZNF770, ZNF772, ZNF791, ZNF808, ZNF821,
ZNF827, ZNF865, ZNF875, ZNG1E, ZSCAN2, ZSCAN29, ZSCAN32, ZSWIM4, ZWILCH, ZXDA, ZYG11B

Set: GSE226285 3 V 0 GLUTATHIONE HUMAN
Study: GSE226285
